Gene set: CPC003 VCAP 24H-fr 122047 hydrochloride-10.0
Species: Homo sapiens
Database: Enrichr library LINCS L1000 Chem Pert
Set type: genes differentially expressed after treatment with a drug or compound
Resource: https://clue.io/

Up-regulated or higher (157):
LAPTM4A, RBKS, MDN1, MPZL1, COMMD8, CYP1A2, CEP97, CHD4, IFIT2, KLHL35, DICER1, KLHL9, TAX1BP1, NPR1, TLE4, CDC42EP4, IFT74, ARF6, LOC145678, ABI2, TM6SF1, IFT122, KDM4A, KBTBD2, EPHX2,
APMAP, PYCR3, OASL, IGF1R, UGDH, TAPBPL, CCND2, PRKCH, NUDT9, ALDH1L1, VEGFA, HLA-DRA, CAST, RACGAP1, COCH, FLNA, PCM1, NT5C, IGHM, LAP3, P2RX5, KIAA0509, AGPAT1, CCKBR, PATJ,
PPP3R1, LMO4, RTN3, TRIB3, SOS2, PRPF18, AASS, RELB, ASB4, MAGI1, SEC63, ARSD, THY1, PRKX, KCNJ5, GJB3, SIGLEC8, ASMTL, ACTL7A, DNMT1, TAFAZZIN, KRT31, PUS7L, ZNF821, COPS8,
ADCY9, KIF22, CLIP1, TIMP3, MVB12B, GNAT1, RREB1, GNL3L, P2RY2, CCNB2, TAF6, IDH3A, SRC, IQCK, TRPM3, PRL, KAZN, IGHMBP2, INO80B, ACAA2, CPD, CDC14B, KCNMA1, NPAS2, NASP,
PTMA, BTN3A2, ARID4B, GATA1, TNFRSF11B, SYTL2, NR3C1, NPHS1, NR4A1, GFUS, C6orf15, CEP76, PDK3, PSRC1, NPEPL1, PSMD10, MOG, MYO1F, TCTN1, KERA, ALG8, IER3, ADGRG1, GTPBP8, TBC1D1,
PSG3, NPRL3, SLC25A4, ABCC5, P2RY13, ITGB1BP1, PTPN21, PDE6G, PARD3, CCKAR, AP2B1, RNF167, HUS1, ENPP1, NSUN5, ITGA7, MAP2K3, PKP3, SYNRG, ATN1, CCR9, JAG2, NRXN2, LIMCH1, COL4A3,
HNRNPH2, HUNK, REEP4, PRX, KATNA1, KDELR2, SFRP1

Down-regulated or lower (62):
JMJD6, PSME1, BCAT1, CDSN, CD58, TERF2IP, HTRA1, B9D2, TBP, CREBBP, FAXDC2, GARRE1, SBSPON, ABLIM1, CYB561D2, URI1, GINS1, ATG3, ESS2, DOK4, TPD52L2, DOCK5, HSBP1, BCLAF1, CD6,
DRD3, FAM163A, PSME2, HOPX, ATF7IP, APC2, IGFBP2, ESRP2, CPNE6, BABAM2, ATXN7L1, CAB39, CAPRIN2, ATP4A, IGFBP1, ETV6, ARF5, FOXB1, AKR1C1, ICAM1, ATP9A, VAT1, ADGRB3, ADAP2, YJU2,
RETREG2, CACNB1, SLC35F6, FEV, EVA1B, DDX17, CXCL13, CFLAR, BTC, DLG1, AGBL2, FERMT2
